Gliclazide
Homo sapiens, Enrichr library LINCS L1000 Chem Pert Consensus Sigs

Set type: genes differentially expressed after treatment with a drug or compound
Resource: https://maayanlab.cloud/sigcom-lincs/#/Download

Up-regulated or higher (247):
A2M, ABHD17A, ACACA, ACADVL, ACTB, ADGRL3, ADORA2B, AKT1, ALDH1A1, ALDH1A2, ALDH3A2, ALOX5AP, AMDHD2, AP5M1, ARF5, ATP5MF, ATP6V0E2, ATP6V1D, B4GALT3, BCHE, BHMT2, BIRC5, BNIP3, BPGM, BRIX1,
BSG, BTBD2, C1QA, C1QB, CA12, CALR, CAMK1, CAPNS1, CCDC86, CD14, CD151, CD320, CDC42EP1, CDK2AP1, CELSR1, CHERP, CHI3L1, CHP1, CHST2, CLDN4, CMTR1, CNOT3, COL4A2, COL4A5, COLEC12,
COPS7A, CPSF4, CTSH, CXCL10, CXCL13, DEGS1, DIO2, DMPK, DROSHA, DUSP14, DUSP2, ECI2, EFNB2, EHBP1L1, ELP1, EML3, EMP3, EMX2, ENO2, ENPP2, EPHB3, EZH2, FAM3C, FASN, FBLN1,
FBN2, FCER2, FGF9, FIS1, FKBP11, FLOT1, FXYD1, FZD2, GABRP, GCLC, GFAP, GGA1, GPER1, GRAMD4, GRIA2, GSAP, GSDME, GSTA4, GZMA, HILPDA, HMG20B, HOPX, HOXA11, HOXB2, HPGD,
HPGDS, IL2RB, IL32, IMPA2, ITGAE, KCNMB1, KDELR1, KLK11, KRT14, KRT16, KRT17, KRT6A, LAMA4, LGALS1, LGALS8, LPCAT1, MAPKAPK2, MCOLN1, MED24, MEOX2, MEST, MEX3D, MICAL3, MKNK1, MLPH,
MMP14, MPPED2, MS4A6A, MSRA, MUC5B, NAPA, NES, NNT, NR1H2, NREP, NT5DC2, NUCB1, NVL, NXN, OGDH, OGFOD3, OLFML2A, P4HB, PAXIP1, PBXIP1, PCBD1, PCBP4, PCLAF, PDAP1, PDHX,
PFKL, PGGHG, PI4KA, PLTP, PLXDC1, PMF1, PMP22, POLE2, POLR1D, POLR2J, POLR2J2, PPIC, PPP5C, PRF1, PRL, PRMT1, PRPF19, PRPF31, PRR5, PSMD3, PTK7, PTMS, PTN, PTP4A3, RAC3,
RAMP1, RBM48, RBPMS, RGCC, RHOA, RHOH, RNASE1, RNH1, RPL10, RTN2, S100A2, SCGB1A1, SDHAF3, SELENBP1, SEMA4C, SERPINB3, SERPINB4, SERPINF1, SETBP1, SFN, SFTPB, SH3GLB2, SKP2, SLC16A1, SLC1A3,
SLC25A1, SLC25A11, SLC25A4, SLC4A2, SLC6A8, SMTN, SMYD3, SNCAIP, SPON1, SPON2, SPRR1B, SPRY1, STAP1, SUB1, TAGLN2, TCF4, TCTA, TFF3, TGFB1I1, TGFBI, TGM2, TIMM17A, TLK2, TLN1, TMEM14A,
TMEM158, TMEM176B, TMEM259, TNC, TNFSF10, TOP2A, TPSAB1, TPSB2, TRAPPC3, TRIP6, TSKU, TSPAN6, TSPAN9, TUBB4A, UBE2M, UBE2S, UBE3C, USP18, VPS45, WASL, YWHAH, ZNF518A

Down-regulated or lower (247):
MT1HL1, TOB1, PDIA3, MRPL18, SCML1, SKAP2, SLC35E3, ATP6V0B, CRISPLD2, CSGALNACT1, LRRFIP1, DDX42, CLDN10, PRKACB, DUSP3, DSG2, COLEC11, JAG1, SORL1, GNG5, IL6ST, E2F2, DKK1, IL1R1, THBS1,
PADI2, ZBTB16, PDCD4, CPNE1, SLC1A1, STAR, DNAJC6, CAST, PLLP, DDB2, BAMBI, ICAM2, SET, C7, ROBO1, SH3YL1, PF4, SURF1, TFPI, PTX3, HSPH1, PLSCR1, ACTA2, IKZF1, RRAGD,
UBE2E3, GCA, ADD3, DEFA4, IGFBP5, SPARC, RPS27L, GMPS, ALCAM, IGF2BP2, IRAK3, BGN, EPCAM, THBD, SPP1, SERINC5, IFNGR1, GNG11, CBFB, CHST15, F2RL1, HOMER1, CTNNAL1, ARHGAP29, HMGA1,
SST, CLC, SGCE, ERP44, PIP4K2C, CDC20, ARL6IP1, ACAT2, TLR4, TBC1D15, SLCO3A1, SLC43A3, PSCA, LPIN1, SH3GL2, IDE, AIMP2, ELANE, NGRN, TM4SF1, NEBL, DHCR24, MT1F, NT5E, KCNJ16,
HSPA1A, MBNL1, POLR2K, LMBRD1, THBS4, LEFTY1, CPE, ACVR1, NET1, CRISP3, PPP1R16B, ARG1, GCH1, PPP3CA, NDN, CLEC11A, HAT1, ANXA1, BEX1, NUDT9, PCNP, ANXA3, CDKN1A, SCG3, LXN,
MT2A, FZD6, TMT1A, ATRAID, DKK3, SPINT1, IFRD2, TGFA, CLINT1, BCAS2, MMD, CFD, HACD2, ID3, KYNU, ATIC, CSGALNACT2, BRCA1, MAP1LC3B, FN1, ERG, ZNF217, SGK1, SEC31A, EIF5A,
ADGRG6, AZIN1, S100P, SERPINA1, ATP10B, MAL, G0S2, PBX3, LMO2, BMP6, MT1X, ADIRF, LY75, BMP2, UGT2B28, PHF20, YWHAZ, OSBPL11, CEACAM6, ZFPM2, RAP1GAP2, FUBP1, CALCRL, PDE8A, CSF3R,
TOMM34, MKNK2, GALNT3, MT1H, SLC39A8, NUP93, CXCL12, TCEAL2, ID1, CDH1, HSPD1, FERMT1, DDX21, VCAN, TSPYL5, SPINT2, NPY1R, BHLHE41, AHR, ALDOA, TSPAN8, LYZ, BST1, ZFAND1, EAPP,
CIRBP, DNAJB4, DMTF1, MYBL1, PEG3, SEL1L, GSTM3, CDV3, EIF5, SRPX, CBR3, STXBP2, DEFB1, LSM5, MARCKS, BEX4, TM9SF2, USP22, ACTR2, SLC38A2, CNOT9, CAB39, KIF2C, CNBP, XPNPEP1,
ITGAV, RIPK2, THBS2, CEP57, TMEM50B, TCP1, CAMP, FABP4, ELF1, TFPI2, IARS2, FKBP5, DHRS2, MPO, XRCC5, PHLDA1, HEXB, AREG, ADGRG2, NPTX2, RAB21, MT1G
